Phenylephrine (hydrochloride)_SNU-1
Homo sapiens, Harmonizome dataset Tahoe Therapeutics Tahoe 100M Perturbation Atlas

Phenylephrine (hydrochloride) perturbation in SNU-1 cell line (Tahoe Therapeutics)

Set type: drug perturbation
Association: gene-drug perturbation associations by differential expression of gene following drug perturbation
Measurement: gene expression by RNA-seq

Increased expression (100):
TXNIP RBPJ ZNF292 XPO1 NBAS ERO1A GBE1 HSP90B1 ABCA5 BNIP3L GOLGA4 ZCCHC7 SRP54 PICALM ADAM17 SBF2 P4HB KMT2E RPS2 CCNL1 SMC3 RAB6A PPP3CA UBA6 B2M
IBTK NAMPT APLP2 P4HA1 ADAM10 HELZ NUP58 BIRC6 HIVEP2 PTBP2 NCKAP1 ANKRD12 KDM4C PDS5B LUC7L3 RNMT ZMYM2 SMNDC1 ITGB1 FAM13A ECPAS ELOVL5 HMGCS1 RYBP SEC23A
ENO1 TTC3 HILPDA MYOF NGLY1 GNPDA1 ITGAV ENO2 PTPN12 TNRC6B SAMD4A PTTG1IP PPP2R2A ADAM9 INSIG2 DYRK1A DENR PNISR RICTOR SET PDIA6 COPA TENT2 DENND4A PHF21A
MYL6 BNIP3 ANP32B HDGF PABPC1 ACBD3 FNIP1 ATP13A3 PRKRIP1 CYP51A1 ZNF638 SETD5 OGA TP53BP1 COG6 PNPLA8 PCM1 MON2 COPB1 PGK1 KDM6A PIK3C2A PHLDA1 ZNF451 TBC1D15

Decreased expression (100):
GAPDH, HSPA5, PDE4D, TPT1, PTMA, B3GALT1, SCD, PDE4B, FOXP1, ACTG1, AHNAK, DLG1, EGFR, RPS6, PKM, LOC112694756, VCL, NFE2L2, RPLP1, NBEA, CCND1, GLI2, LDHA, INPP4B, CPED1,
S100A10, RPLP2, EEF2, GLI3, RPL34, TMSB4X, S100A6, RPL12, RBMS3, ANXA1, CALM2, EZR, S100A4, DPYD, ENOX1, TM4SF1, RPS19, RPL7A, RPS13, NFAT5, RACK1, RPL23, SLC38A2, IFI16, TCF12,
RPS20, RPL26, RPL9, FLNB, RRBP1, RPL19, CALM1, EXT1, TUBB4B, RPL7, HSP90AA1, HSPB1, ZMYND8, BMP10, ATP9B, RPS29, RPL13A, TASOR2, RPL27A, RPS16, RPL11, SCLT1, FUS, YBX1, SPRY4,
EIF4G2, GALNT5, MYO5C, RPLP0, CD55, PRG2, EIF1, MTAP, GARS1, TNFRSF11B, ACBD6, TEAD1, PRUNE2, ARL6IP1, PTPRG, HNRNPA2B1, CUX1, RAB27B, ATF4, TMSB10, SLC7A1, SPRY2, BPTF, EXOC4, RPL35
